Organism: Homo sapiens
Source: Harmonizome dataset NIBR DRUG-seq U2OS MoA Box Gene Expression Profiles
Set type: drug perturbation
Association: gene-drug perturbation associations by differential expression of gene following drug perturbation
Measurement: gene expression by RNA-seq

Increased expression (28):
THOC6 APRT CCT7 MYL2 ENDOU DMKN SDC4 SELENOW MARCKSL1 VPS28 COX5B CDC20 S100A2 CPAMD8 RRAGA CDC123 MCM4 EMP3 RPS16 S100A6 UBE2V1 SERP1 VAPA EIF5AL1 NDUFB10
IDH3G TSSK6 CRABP2

Decreased expression (15):
GGA1 RPS27A CCDC167 RPL23A SRSF9 JPT1 RAVER1 HMGN1 PSMB9 HSPA1A FTH1 PXMP2 SQSTM1 RPS8 PIN4

Gene set: AC-73-DW50_10uM
Dose=10uM, Fexofenadine, Histamine H1 Receptor Antagonists targeting HRH1 (Novartis, 3348)
Link: https://pubchem.ncbi.nlm.nih.gov/compound/3348
